Organism: Homo sapiens
Source: Enrichr library Disease Perturbations from GEO
Set type: genes differentially expressed in disease samples or models against controls
Resource: http://www.ncbi.nlm.nih.gov/geo/

Up-regulated or higher (412):
A2M, ABCA3, ACKR1, ACTA2, ACTN1, ACTN4, ADH1B, AEBP1, AGR2, AKR1B1, ALDOA, ANXA6, AOC3, AP2M1, ARID5B, ARL6IP5, ARPC2, ATP1A1, ATP5F1A, ATP5F1B, ATP5F1E, ATP5MC2, ATP5ME, ATP5MG, ATP6V0D1,
BEX3, BGN, BLOC1S5, BPIFA1, BTF3, BTG1, C1R, C1S, C3, C4A, C7, CALM3, CALR, CAMK2N1, CAVIN1, CCL14, CCN1, CCN2, CCND3, CCNI, CCT3, CD151, CD24, CD302, CD63,
CD74, CD81, CEACAM6, CEBPD, CES1, CFD, CHCHD2, CHI3L1, CHIT1, CHP1, CHRDL1, CKB, CMTM6, CNBP, COA3, COL1A1, COL1A2, COL3A1, COL4A1, COL6A3, COXFA4, CREB3L2, CREG1, CRISPLD2, CRTAC1,
CSDE1, CSRP1, CTSB, CTSH, CTSK, CYAT1, CYB5A, CYB5R3, CYFIP1, DAD1, DBI, DCN, DDAH1, DDIT4, DDX39B, DEPP1, DHCR24, DMBT1, DNASE1L3, DPYSL2, DRAM1, DUSP1, DYNLT1, EDF1, EEF1A1,
EEF1A1P9, EEF1B2, EEF1D, EEF1G, EEF2, EFNA1, EIF3CL, EIF3I, EIF3L, EIF4A1, EIF4A2, ENPP2, FAU, FBL, FBLN1, FBLN5, FCGR3B, FGG, FIS1, FLNA, FMO2, FN1, FOLR2, FOS, FOXO3,
FTH1P5, GABARAP, GAPDH, GGT1, GLUL, GPNMB, GPX3, GPX4, GSTA4, GYPC, H3P6, HBA1, HBB, HEG1, HERPUD1, HLA-A, HLA-C, HLA-DMA, HLA-DPA1, HLA-DQA1, HLA-DRA, HLA-DRB1, HLA-DRB4, HMGB1, HMGN2,
HNRNPA1, HNRNPA1P10, HOPX, HP, HPR, HSP90AB1, HSPA1A, HSPA5, HSPA8, HSPB1, HYAL2, ICAM3, IER2, IFITM1, IGFBP4, IGFBP5, IGFBP7, IGHG1, IGKC, IGKV4-1, IGL, IGLC7, IGLL3P, IGLV1-44, IGLV2-23,
IL15RA, IL1R1, IMPDH2, ISLR, ITGAV, ITM2B, JUN, KARS1, KCTD12, KRT7, LAMP3, LAMTOR5, LAPTM4A, LARS1, LBH, LDHA, LDHB, LGALS3BP, LOC100272216, LOC728825, LOXL1, LTBP2, LUM, LYZ, MALL,
MEST, MFAP4, MGP, MICAL2, MKNK2, MMP2, MNDA, MORF4L1, MORF4L2, MRC2, MSN, MT1E, MT1H, MUC1, MXRA8, MYH10, MYH11, MYL6, MYL9, MYLK, NACA, NBL1, NBPF10, NDE1, NDRG1,
NDUFA13, NDUFB1, NDUFS5, NISCH, NME1-NME2, NME4, NNMT, NOMO2, NOP53, NPC2, NPIPB5, NPM1, NUCLEOLIN, NUPR1, OAZ1, OPHN1, P4HB, PALLD, PARK7, PCDH17, PDIA3, PDLIM1, PEBP1, PFDN5, PFN1,
PGC, PGM1, PLS3, POLR2L, POSTN, PPA1, PPIB, PRCP, PRDX6, PRR15L, PSAP, PSMC5, PSME1, PSME2, PTGDS, PTMA, PTMAP5, QSOX1, RAB1A, RAB31, RACK1, RARRES2, RETREG3, RGS5, RNASE1,
RPL10, RPL11, RPL12, RPL13, RPL13A, RPL18AP3, RPL19, RPL22, RPL23, RPL24, RPL26, RPL27, RPL27A, RPL28, RPL29, RPL3, RPL30, RPL34, RPL35, RPL36, RPL36A, RPL36AL, RPL37, RPL39, RPL4,
RPL5, RPL7, RPL7A, RPL8, RPL9, RPLP0, RPLP0P6, RPLP1, RPLP2, RPN2, RPS12, RPS15A, RPS16, RPS18, RPS20, RPS21, RPS23, RPS25, RPS27A, RPS28, RPS29, RPS3, RPS3A, RPS4X, RPS6,
RPS7, RPS8, RPS9, RPSA, RTCB, RTN4, S100A8, S100A9, SDC1, SEC61A1, SEC61B, SEC61G, SELENBP1, SELENOP, SEPTIN9, SERPINA1, SERPINB6, SERPINF1, SERPING1, SFN, SFTPB, SFTPC, SFTPD, SHC1, SKP1,
SLC25A5, SLC25A6, SLC34A2, SLC38A2, SLIT2, SLPI, SMARCD2, SNHG32, SOD3, SORL1, SPARC, SPCS1, SSR2, SSR4, SUMO2, SYNPO, TAGLN, TCEA1, TGM2, THBS2, TIMP1, TKT, TLR2, TMA7, TMBIM1,
TMBIM6, TMED10, TMEM176A, TMEM176B, TMEM204, TMEM258, TOMM7, TPM1, TPM2, TPT1, TRMT112, TSC22D1, TSC22D3, TSPAN3, TSPYL2, TUBA1B, TUBA3D, TUBB, TXNIP, UBA1, UBA52, UFC1, UQCR10, UQCR11, UQCRB,
VEGFD, VWF, WDR82, XIST, YWHAB, YWHAQ, ZBTB16, ZFP36, ZFP36L2, ZNF160, ZNF721, ZYX

Down-regulated or lower (188):
AIF1, LRRC32, RPS27, KLF4, CCL2, SPARCL1, IFITM3, SLC31A2, TNFAIP3, CCNL1, CSF3, CTSC, HLA-B, AHNAK, COX6C, CCL20, MMP19, EIF1, RPS19, CD83, HPGD, ETS2, EGR1, UBC, SFTPA2,
CD52, CYP2B7P, CXCL2, SERPINA3, VSIG4, THOC1, MARCO, ANXA1, PPP1R15A, TYROBP, GNAS, TGFBR2, CFL1, CEBPB, HLA-DPB1, CRIP1, FOSB, CXCL8, U2AF1, CLDN18, CCL18, PECAM1, CALM2, RRAD, LMNA,
F8, GSTO1, CSTB, AQP1, LTA4H, S100A4, HEXB, KRT18, CIRBP, TREM1, ANXA2P2, RND1, RPS2, IFI27, APOE, CYP4B1, MAFF, TRIB1, MDH1, THEMIS2, RPS15, MYL12B, RPL23A, PPIA, GSN,
GAS6, ACTG1, RPS4Y1, VAT1, CXCL13, CDKN1A, RNH1, FKBP9, GADD45B, TMEM43, PTTG1IP, APOC1, CXCL1, CXCL3, ALOX5AP, RGS2, TUBA1C, ATF3, RPL41, VPS37B, S100A10, NR4A1, HUWE1, PCBP1, ADGRE5,
MT1X, LGALS3, CAV1, GMFG, TFRC, ICAM1, ZC3H12A, GCHFR, IGFBP6, FBP1, MGST3, FTH1, MT1HL1, TPSAB1, CD53, SCGB1A1, C4BPA, NR4A3, S100A6, VIM, AKR1C1, UBB, LAPTM5, ITPKC, RPL32,
MRC1, RMDN3, LPXN, EPAS1, KLF2, TMSB10, NOP10, PRDX1, RAC1, SGK1, ICAM4, TIPARP, EMP3, IGK, GRN, IL6, HBG2, VIPR1, ANXA5, TPSB2, ELF3, RGCC, PLBD1, LY6E, H3-3B,
ZBED2, SDC4, MT2A, B2M, LOC652493, HBEGF, RPL37A, FAM107A, CD9, ANXA2, MSL1, JTB, NFKBIA, RPS14P3, MTCH1, ECH1, AGER, ALDH2, ATP1B3, ADAMTS1, TUBB6, CAPN2, CD55, RPL31, FTL,
FABP4, JUND, SOSTDC1, IFI30, THBD, ATF4, ARPC5, BCL3, LENEP, IER3, MT1G, MCL1, EMP2

Set: COPD - Chronic obstructive pulmonary disease C0024117 human GSE1650 sample 36
Study: GSE1650
